Organism: Homo sapiens
Source: Harmonizome dataset CM4AI KOLF21J CRISPRi Gene Perturbation Atlas
Set type: gene perturbation
Association: gene-gene perturbation associations by differential expression of gene A following perturbation of gene B
Measurement: gene expression by RNA-seq

Increased expression (321):
ACHE, AP5S1, LRRC8E, SIK1, SERPINA11, RAI2, CELF3, CELF6, MNT, EGFL6, ARPC1B, SLC16A11, TMEM176A, MAGEA2, NOXO1, TRPC6, SYNJ2BP, SCGN, CHADL, TMEM229B, SOX21, ERAS, FAM153A, ARHGDIB, ARHGDIG,
SLC22A11, TMEM212, TMPRSS11F, HMGCLL1, ZNF287, CD7, MLLT11, MYBPHL, PDE6G, TNFRSF13B, ATXN3, OR10A3, CCDC62, SLC5A11, FAM221B, BIRC7, UBE2U, ADAMTSL1, TDRD6, MGARP, KCNIP2, KCNIP3, MTA3, PSCA, F2,
SMC1B, SHD, LRRIQ4, IDUA, ARSA, ALPK2, VSTM2A, GJB1, KCNJ9, ABCF3, SYCP3, CACNA1I, CSMD3, EPHX4, MANSC4, ASPG, C19orf67, NAGS, CC2D2B, ADAD2, FBXO4, SPINT3, ABI3BP, SPMAP1, SMIM36,
H2AC21, SINHCAF, H2BC1, PNLIPRP2, TIA1, VGLL4, ACER1, DUSP1, DUSP8, STX19, ANO3, COMMD5, ACSL6, CATSPERQ, MASP2, CFAP119, POU2AF3, SPMIP6, TBC1D3I, FAM240C, FAM240A, DUSP13B, C19orf85, C17orf113, PNMA8C,
NPY4R2, TENT5D, FNDC11, CMKLR2, CFAP206, ATP5MGL, CABCOCO1, CCDC163, PAPOLB, PDCD6IP, ARMC9, TUBB2B, CCDC121, CREB3L4, SCN7A, CAPRIN2, OVOL3, TOP3B, SUMO2, MSX2, ULBP3, SCN10A, KCNG2, PEX12, TSGA10IP,
ITK, IFIT1, PRR4, CACNG2, SPATA25, LY6H, NGEF, ZNF705A, LAMA4, TRMT1L, UBE2QL1, IL16, MYO18B, NPIPB7, PNPLA1, FGFBP1, VCX3B, SAA4, RGS22, PABPC4, GDA, CRYGB, CD177, GFI1B, NKX6-2,
ALPK1, SEMG1, KCNK2, KRTAP5-11, SRRM5, CLIC3, SYPL2, NYX, GRIN1, DNAH12, CCNI2, CST5, FNDC8, FNDC9, IL17REL, TCF21, LIG1, MAGEB17, PAG1, KRT15, CPO, C11orf42, TYR, WFIKKN1, NGB,
FOXP2, TMEM102, INSL3, EBF2, ULK3, ADGRA3, MAMDC4, CDK20, ZCCHC12, PLLP, SFRP1, DCDC2B, TEX11, TF, KLK5, CRYBA1, MUC4, UBALD1, EPHA10, ABCB4, MESP2, KCNN3, AMH, SERPINA5, PIH1D2,
ETNPPL, TCAP, IFI35, PCP2, CDHR4, MAP3K19, KLF1, DAW1, ADGRD1, CALB2, SIGLEC10, ALDH3B1, ANKRD53, OCM, ITPA, CAMK1G, PROM2, EIF4E1B, GLYATL2, TSHR, GRM6, METTL18, RHOV, APCDD1, AP3S1,
CACNG3, DLEC1, DKK2, ASCL3, TLDC2, ANKRD44, TMEM200C, KRT79, YIF1A, IL2RB, DEK, BMP5, SLC39A12, SPACA3, ITIH6, CLVS2, RPH3A, SIDT1, RTP1, SEZ6L, GOLGA8H, TCN1, PGM5, ADAM12, PCSK1,
KCNJ13, MMP3, MT1M, AMER2, SCN3B, PSORS1C2, DNAJA2, EPO, ALOX15B, KANK4, TM4SF19, HLA-DMB, ADM5, TRPM5, C1orf122, POU5F2, ADAM29, TRIML1, PPP1R3G, ST18, TTC29, PARP15, ZBED6, RPL18A, LRRC38,
MMD, SPATA2, ORAI2, RECQL4, LMAN2, RASEF, FZD2, TXLNG, ESD, RNF8, LSM12, RFLNB, ADSS1, KIF5C, AIF1, CIRSR, CALHM6, PRX, C16orf96, ALG11, RPL15, WIPI2, ASTN1, TFAM, ZNF791,
ENOX2, XRN2, CRTAP, GTPBP3, B9D1, TFE3, ANAPC15, NME1, NAP1L1, LONP1, ANKRD18B, RPS5, ELAC1, CLTB, RPS6KB1, GCA, H3C2, TLN1, ZC4H2, RPL29, TMX1

Decreased expression (145):
- METTL24 (methyltransferase like 24)
- HSP90B1 (heat shock protein 90 beta family member 1)
- NPIPA7 (nuclear pore complex interacting protein family member A7)
- MX1 (MX dynamin like GTPase 1)
- AOX1 (aldehyde oxidase 1)
- ZBED8L (ZBED8 like)
- FAM194C (family with sequence similarity 194 member C)
- SLC2A14 (solute carrier family 2 member 14)
- BRINP1 (BMP/retinoic acid inducible neural specific 1)
- YWHAZ (tyrosine 3-monooxygenase/tryptophan 5-monooxygenase activation protein zeta)
- PLD5 (phospholipase D family member 5)
- SLC16A3 (solute carrier family 16 member 3)
- ATG4A (autophagy related 4A cysteine peptidase)
- FBXL16 (F-box and leucine rich repeat protein 16)
- GYS2 (glycogen synthase 2)
- DNAH1 (dynein axonemal heavy chain 1)
- GNB3 (G protein subunit beta 3)
- ZNF404 (zinc finger protein 404)
- KLHL21 (kelch like family member 21)
- NELFA (negative elongation factor complex member A)
- XPO4 (exportin 4)
- MAFF (MAF bZIP transcription factor F)
- TMEM184B (transmembrane protein 184B)
- SETD7 (SET domain containing 7, histone lysine methyltransferase)
- NKD1 (NKD inhibitor of Wnt signaling pathway 1)
- DEMA1 (DPM1 ER membrane anchor 1)
- GHRL (ghrelin and obestatin prepropeptide)
- TTC39A (tetratricopeptide repeat domain 39A)
- GMPR (guanosine monophosphate reductase)
- SLC10A1 (solute carrier family 10 member 1)
- ID2 (inhibitor of DNA binding 2)
- SETX (senataxin)
- ARMC12 (armadillo repeat containing 12)
- RBMS1 (RNA binding motif single stranded interacting protein 1)
- CBS (cystathionine beta-synthase)
- BCO2 (beta-carotene oxygenase 2)
- ZSCAN30 (zinc finger and SCAN domain containing 30)
- ELOVL7 (ELOVL fatty acid elongase 7)
- EMID1 (EMI domain containing 1)
- FAM186B (family with sequence similarity 186 member B)
- TIPE3 (TNF alpha induced protein 8 like 3)
- SPDYE18 (speedy/RINGO cell cycle regulator family member E18)
- EPS8L2 (EPS8 signaling adaptor L2)
- CCDC88A (coiled-coil and HOOK domain protein 88A)
- SACK1G (scaffolding CK1 anchoring protein G)
- ADAMTS4 (ADAM metallopeptidase with thrombospondin type 1 motif 4)
- LASP1NB (LASP1 neighbor)
- DNAI1 (dynein axonemal intermediate chain 1)
- IL12RB2 (interleukin 12 receptor subunit beta 2)
- IL15RA (interleukin 15 receptor subunit alpha)
- SLC25A14 (solute carrier family 25 member 14)
- STAR (steroidogenic acute regulatory protein)
- TRIM69 (tripartite motif containing 69)
- TIMM29 (translocase of inner mitochondrial membrane 29)
- PDE3B (phosphodiesterase 3B)
- SRP54 (signal recognition particle 54)
- GPHRA (golgi pH regulator A)
- PKLR (pyruvate kinase L/R)
- LRAT (lecithin retinol acyltransferase)
- SLC38A6 (solute carrier family 38 member 6)
- UNC93B1 (unc-93B1 regulator of TLR signaling)
- ZNF75D (zinc finger protein 75D)
- SKAP1 (src kinase associated phosphoprotein 1)
- NEK2 (NIMA related kinase 2)
- GPATCH2L (G-patch domain containing 2 like)
- ANKMY1 (ankyrin repeat and MYND domain containing 1)
- XG (Xg glycoprotein (Xg blood group))
- DKK3 (dickkopf Wnt signaling pathway inhibitor 3)
- CASS4 (Cas scaffold protein family member 4)
- HCK (HCK proto-oncogene, Src family tyrosine kinase)
- MTFR1 (mitochondrial fission regulator 1)
- F2RL2 (coagulation factor II thrombin receptor like 2)
- AK1 (adenylate kinase 1)
- RHBG (Rh family B glycoprotein)
- EIF3G (eukaryotic translation initiation factor 3 subunit G)
- UPK2 (uroplakin 2)
- GABRE (gamma-aminobutyric acid type A receptor subunit epsilon)
- FBXO10 (F-box protein 10)
- CACNA2D3 (calcium voltage-gated channel auxiliary subunit alpha2delta 3)
- FADS2 (fatty acid desaturase 2)
- MGAT5B (alpha-1,6-mannosylglycoprotein 6-beta-N-acetylglucosaminyltransferase B)
- SLC51B (SLC51 subunit beta)
- ABI3 (ABI family member 3)
- AGBL2 (AGBL carboxypeptidase 2)
- ZNF311 (zinc finger protein 311)
- CAMKMT (calmodulin-lysine N-methyltransferase)
- COG5 (component of oligomeric golgi complex 5)
- DAAM1 (dishevelled associated activator of morphogenesis 1)
- TSEN54 (tRNA splicing endonuclease subunit 54)
- MED8 (mediator complex subunit 8)
- SEMA6C (semaphorin 6C)
- CEP85L (centrosomal protein 85L)
- ZNF850 (zinc finger protein 850)
- TMEM39A (transmembrane protein 39A)
- UCP2 (uncoupling protein 2)
- NLRP12 (NLR family pyrin domain containing 12)
- LEO1 (LEO1 component of Paf1/RNA polymerase II complex)
- SNAPC4 (small nuclear RNA activating complex polypeptide 4)
- RARRES2 (retinoic acid receptor responder 2)
- BRD10 (bromodomain containing 10)
- PPP2R3C (protein phosphatase 2 regulatory subunit B''gamma)
- VAMP8 (vesicle associated membrane protein 8)
- ZNF385C (zinc finger protein 385C)
- CFAP251 (cilia and flagella associated protein 251)
- FUT2 (fucosyltransferase 2 (H blood group))
- TMEM269 (transmembrane protein 269)
- PRADC1 (protease associated domain containing 1)
- OTOGL (otogelin like)
- TSACC (TSSK6 activating cochaperone)
- ZSCAN20 (zinc finger and SCAN domain containing 20)
- ZNF530 (zinc finger protein 530)
- SSTR2 (somatostatin receptor 2)
- SH3RF2 (SH3 domain containing ring finger 2)
- CA3 (carbonic anhydrase 3)
- CCNB1 (cyclin B1)
- UQCR10 (ubiquinol-cytochrome c reductase, complex III subunit X)
- TXK (TXK tyrosine kinase)
- C1QTNF6 (C1q and TNF related 6)
- SORCS1 (sortilin related VPS10 domain containing receptor 1)
- DPY19L1 (dpy-19 like C-mannosyltransferase 1)
- TESC (tescalcin)
- PNP (purine nucleoside phosphorylase)
- SLC4A7 (solute carrier family 4 member 7)
- FLNB (filamin B)
- ACTN1 (actinin alpha 1)
- PKIG (cAMP-dependent protein kinase inhibitor gamma)
- MRPL37 (mitochondrial ribosomal protein L37)
- RBBP6 (RB binding protein 6, ubiquitin ligase)
- PLA2G4C (phospholipase A2 group IVC)
- HTR2C (5-hydroxytryptamine receptor 2C)
- MUC12 (mucin 12, cell surface associated)
- A1BG (alpha-1-B glycoprotein)
- RAB42 (RAB42, member RAS oncogene family)
- ABHD16A (abhydrolase domain containing 16A, phospholipase)
- SLC50A1 (solute carrier family 50 member 1)
- STRADA (STE20 related adaptor alpha)
- DOCK5 (dedicator of cytokinesis 5)
- PEA15 (proliferation and apoptosis adaptor protein 15)
- CXCL5 (C-X-C motif chemokine ligand 5)
- VPS13B (vacuolar protein sorting 13 homolog B)
- NEBL (nebulette)
- NFAT5 (nuclear factor of activated T cells 5)
- BASP1 (brain abundant membrane attached signal protein 1)
- ZNF135 (zinc finger protein 135)
- ZMYM2 (zinc finger MYM-type containing 2)

Gene set: AUNIP
aurora kinase A and ninein interacting protein.  (NCBI Entrez Gene Database, 79000)
